# Hypoxia-related Gene Module From Cerebral Cortex PMID18849986

Organism: Homo sapiens
Source: Enrichr library HDSigDB Human 2021
Set type: gene signatures collected for Huntington's disease research
Resource: https://www.hdinhd.org/

Genes (42):
IER5 DUSP1 ATF3 SIK1 CCNH RPS6KA1 JUNB HES1 PPP1R15A PER1 HSPA1L NR4A2 RGS2 ADAMTS1 SAT1 EGR4 ATP1B3 ZWINT BHLHE40 IER2 HSPD1 PTGS2 KLF4 CKS2 HSPA1B
NR4A1 EGR1 UBE3B GEM FOS DNAJB1 HSPA1A CCNL1 BTG2 GLA GADD45B APOLD1 TFRC MAFF CCN1 JUN EIF4A3

Study: PMID:18849986
